Signature: AICAR
Species: Mus musculus
Database: PTMsigDB
Category: sites that change under a treatment, curated by PhosphoSitePlus

Proteins with sites that go up (5):
- Acaca (acetyl-Coenzyme A carboxylase alpha): S79 up; PMID 17237771, 18801732, 19942859, 20354225, 20460585, 21205641 and 5 more
- Prkaa1 (protein kinase, AMP-activated, alpha 1 catalytic subunit): T183 up; PMID 17525164, 16959574, 18474106, 17420279, 17635921, 16443786 and 12 more
- Prkaa2 (protein kinase, AMP-activated, alpha 2 catalytic subunit): T172 up; PMID 17420279, 17085580
- Crtc2 (CREB regulated transcription coactivator 2): S171 up; PMID 18801732, 16148943
- Q8K4Q0: S792 up

Proteins with sites that go down (2):
- Rps6kb1 (ribosomal protein S6 kinase B1): T412 down; PMID 16959574, 17178807, 20656472
- Mtor (mechanistic target of rapamycin kinase): S2448 down; PMID 17971449, 17178807, 21436046
